Organism: Homo sapiens
Source: ChEA3 benchmark signatures
Content: genes that go up after a single transcription factor is knocked out, knocked down or overexpressed (GEO study)

Genes (338):
AARD, AASDHPPT, ABCB8, ABCE1, ACLY, ACSL1, ADAM9, ADCYAP1R1, ADGRG6, AGPAT5, ALDH1B1, ALG10, ANKLE2, ANLN, AP1G1, AP1S1, AP2A2, APP, ARHGAP19, ATAD2, ATP1A1, ATP2A2, ATP7A, B4GALNT4, B4GALT6,
BBS10, BHLHE40, BNIP3, BNIP3L, BUB1B, CALU, CASC3, CCDC71, CCNF, CD1B, CDC25B, CDC42SE1, CDH1, CDH3, CEACAM4, CEBPA, CENPK, CEP120, CHERP, CLASP2, CLIC5, CNNM4, CNOT12, CNOT6, COG8,
COPG1, COPG2, COXFA4L2, CRKL, CSPG5, CTBP1, CTDSP2, CYB561A3, DDIT4, DEK, DGCR2, DHCR7, DLG4, DLGAP5, DNAJC14, DNAJC5, DNAJC7, DOCK1, DOCK9, DSC2, EDEM1, EFNA5, EHBP1L1, EHF, EIF4B,
ELOVL6, EME1, ERCC6L, ERO1A, ESRP1, ESRRA, ESYT3, FADS1, FADS2, FAM124A, FAN1, FASN, FASTKD4, FBXO46, FKBP10, FLNB, FOS, FOXM1, FZD6, G2E3, GALNT13, GALNT18, GARIN6, GBE1, GBF1,
GDF15, GEMIN4, GEMIN5, GIMAP6, GNG12, GOLGA5, GOLIM4, GOLM2, GPI, GRHL2, GSR, GTF2H4, GTF3C1, H2AX, HECTD1, HERC3, HES6, HLTF, HMGB3, HMGCS2, HNRNPA1P33, HNRNPH1, HNRNPL, HOXB13, HOXC12,
HSD3B7, HSP90AB1, IARS1, IARS2, IFT172, ILF3, INSIG1, INSIG2, INTS3, IPO5, IPO9, IPPK, IQSEC2, IRF2BP2, IRF2BPL, KCNU1, KCTD3, KDM3B, KDM6A, KIAA1586, KLF13, LAPTM4B, LARP4B, LARS1, LGI2,
LLGL1, LMNB1, LRIG1, LRRC8D, MAF1, MAL2, MAP2K2, MAP3K8, MAPK6, MBOAT4, MBTPS1, MCCC2, MCM2, MCM3, MCM4, MED18, MFHAS1, MIPEP, MIR106A, MIR1238, MIR374A, MIR525, MIR653, MKNK2, MLEC,
MLLT6, MORN4, MRPS27, MSL1, MTREX, MYBBP1A, MYH9, MYO6, NADK2, NAGA, NAP1L5, NCAPD2, NCOR1, NCOR2, NEURL4, NIBAN1, NME4, NOC2L, NPAT, NUDT19, NUDT21, NUP153, NUP210, NUP93, NUSAP1,
ODAD3, OR10AG1, OR4N2, OR6C3, OR6K2, OSBPL10, P4HA1, PABPN1, PARP15, PCK2, PCMTD1, PDZD8, PEG3, PFAS, PFKFB4, PFKP, PGK1, PI4KAP1, PI4KAP2, PITRM1, PLEKHH1, PNMA6A, POLR2B, PPIA, PPP1R10,
PPP3R1, PRPF8, PRRC2A, PRRC2C, PRSS16, PRUNE2, PTPN13, RAB1B, RBM15B, RDH10, REEP3, RHOBTB3, RIMS1, RIN2, RIPOR2, RNF187, RNF26, RRM2, SCAF8, SCARB1, SCD, SEC16A, SEMA3G, SERPINB12, SFXN1,
SH2B3, SH3D19, SHROOM2, SIN3A, SLC16A3, SLC24A1, SLC31A1, SLC33A1, SLC35D4, SLC43A1, SLC4A2, SLC6A8, SLC7A5, SLC9D1, SMARCC1, SMYD2, SPATA16, SPATA33, SPIDR, STAT3, STC2, STEAP4, STIM1, STK35, STT3A,
SUN1, SUPT16H, SURF4, SV2A, SYBU, SYNPR, TANC1, TAS2R50, TBC1D22B, TBC1D4, TBL1XR1, TCF3, TFF3, TGIF2, THOC6, THRAP3, TJP1, TLN2, TM4SF1, TMED10, TMED2, TMEM123, TMEM184B, TMEM216, TMEM63B,
TMEM74B, TMEM94, TMPRSS2, TNFRSF10D, TOB1, TOP2A, TP53, TPX2, TRIM2, TRIM68, TRMT6, TRRAP, TSPYL1, UBR4, UGT2B11, UGT2B28, UHRF1, UHRF2, USF1, USP10, USP22, USP29, USP6NL, USP9Y, VOPP1,
VWF, WBP1L, WDR45B, XPO1, XRCC5, YTHDC2, ZCCHC14, ZNF106, ZNF24, ZNF286A, ZNF311, ZNF574, ZNF862

Experiment: FOXA1 OE HUMAN GSE49153 CREEDSID GENE 2963 UP
